GSE149468 Fasting-18Hrs Mm Liver
Homo sapiens, Enrichr library Diabetes Perturbations GEO 2022

Study: GSE149468
Set type: genes differentially expressed in disease samples or models against controls
Resource: https://appyters.maayanlab.cloud/#/Gene_Expression_T2D_Signatures

Up-regulated or higher (161):
ACTG1, ADAMTSL3, ADGRG4, AK9, ALPI, AMPD1, ANO5, ARL6, ASB16, ATF3, ATP10B, ATP7A, ATXN1, B3GALT2, BEND4, BHLHA15, BMP3, BMPER, BNIPL, C2CD4C, CABP4, CAPN8, CCDC146, CCDC89, CCL28,
CCR10, CHAD, CKMT2, CLVS1, CNGA3, COL28A1, COX6A2, DCT, DERL3, DKK1, DKK4, DLEC1, DMBT1, DUSP14, EIF4E1B, FAM228B, FAM89A, FASN, FDPS, FER1L6, FGF10, G0S2, G6PC2, GABRQ, GALNTL6,
GATA5, GEN1, GPR156, GPR17, GRAP2, GRIN1, HACD4, HAPLN1, HOXC9, HS3ST3A1, HSD17B14, HSF2BP, HSF5, HSPA1A, HSPA1B, HTR1D, IDI1, IFT56, IL13RA2, INSL6, IRS1, KCNAB1, KCNK4, KCNN1, KCNQ5,
KRT20, LCOR, LCT, LINGO1, LRFN1, LRRC23, LRRC4, LRTM1, MAB21L2, MAP3K13, MAP9, MOAP1, MOBP, MOGAT2, MOXD1, MSMO1, MTNR1A, MUC6, MUSK, MVD, MYH2, MYL6B, MYLK3, NIPAL1, NSDHL,
NUCB2, NUDT11, OVOL3, PCDHB5, PCLO, PDGFC, PERM1, PHLDA2, PHOSPHO1, PITX3, PLN, PLPP7, PLS1, POU3F4, POU5F2, PPBP, PRKAG3, PROM1, PRR11, PRRT2, PTGER4, PTPRT, RAB40B, RAPGEF5, RARRES1,
RASL11A, RBP2, SCRN1, SERINC4, SERPINA12, SH3RF3, SHISA8, SLC26A4, SLC34A2, SLC52A3, SLC6A4, SOX8, SPATA33, SPIRE2, SPO11, SQLE, TBC1D2, TBX15, TFAP2B, TMEM45A, TPTE, TRIM14, TRIM54, TRO, TSC22D1,
TTLL8, UBTFL1, UGT1A10, UGT1A5, UTS2, VIL1, VWA3A, WNT5A, XIRP2, ZBED6, ZKSCAN2

Down-regulated or lower (191):
A4GALT, ACR, ACTR3B, ADAM28, ADCK5, ADGRD1, ADIG, ADNP, ANKRD55, APBA1, ARHGAP22, ARMC3, BAIAP3, BCL2L15, BLK, BRICD5, BTNL2, BUB1B, CABP7, CALB1, CAPN12, CASZ1, CCDC180, CCDC24, CD244,
CD80, CDH15, CDH19, CFAP100, CHAC1, CHGB, CHRNA9, CHST8, CISH, CLIP3, CNTD1, COL24A1, COL9A2, COMP, COX4I2, COX6B2, CRHR2, CYP11A1, DNER, DUSP2, EDA2R, EGFL6, EMID1, ESM1, ESPN,
FAM110B, FAM217A, FAM229A, FBXL13, FBXO2, FGF12, FHDC1, FMR1NB, FOXQ1, FSTL5, FUT1, GAB3, GADD45G, GALNT3, GIMAP7, GNAO1, GNG7, GRIA3, GRIA4, GRM8, HEBP2, HEYL, HHIPL2, HOXC4, HSD3B1,
HSPB9, IGFLR1, IGLON5, IL4, INSL3, IRF4, IRX3, ITGA11, KCNE2, KCNT1, KIF22, KRT13, KRT4, LENEP, LHX1, LMOD3, LPAR3, LRCH2, LRRC4B, MAP6D1, MBOAT2, METTL24, MPZ, MTHFD1L, MYC,
MYH8, MYL3, NALCN, NDRG4, NOX1, NRG3, NTM, ORC1, PABPN1L, PACSIN1, PAX5, PCDHB13, PENK, PGF, PHEX, PIK3IP1, PIWIL4, PLA2G3, PLCD4, PLEKHH1, PLK3, POU1F1, PPM1E, PPP1R3G, PPP1R42,
PRKD1, PROK1, PRR22, PRRT4, RAB44, RASAL1, REP15, RFX2, RGS17, RGS4, RIMS2, RNASE10, RNF208, RPTN, RSPO1, RYR2, RYR3, S100A8, SAP25, SCG2, SERPINA5, SFTPB, SGCA, SGCG, SH3BP4,
SHANK1, SHC4, SLC10A6, SLC14A1, SLC25A31, SLC4A9, SLC7A13, SLIT3, SOCS2, SYNGR1, SYNGR3, TCF24, TET1, TGM4, TH, TMEM100, TMEM163, TMEM169, TMEM255A, TMIGD1, TMOD1, TMPRSS7, TMPRSS9, TNFRSF13B, TNNI3,
TNS4, TOX2, TPX2, TWIST1, TYRO3, UGT1A8, UGT2A2, USP43, VCAN, WNT6, WSB1, WSCD2, ZBTB9, ZCCHC18, ZPR1, ZXDA
